Set: CPC013 VCAP 24H-BRD-K28115298-10.0
Species: Homo sapiens
Database: Enrichr library LINCS L1000 Chem Pert
Set type: genes differentially expressed after treatment with a drug or compound
Resource: https://clue.io/

Up-regulated or higher (101):
ABHD2, ACTB, ADAMTS7, ADCK2, ADRB2, AGK, AHCYL2, ANK1, ANKRA2, ANKRD2, ANXA2P1, APIP, APMAP, APOE, ARRB2, ARTN, ASIC2, ASPN, AURKA, BABAM2, BCAR3, C14orf93, CACNG4, CACNG5, CASKIN2,
CCDC144A, CCDC25, CCL18, CCL5, CD55, CDC14B, CDC23, CDKN2D, CEP85, CFH, CHMP6, CIB2, CLEC11A, COL2A1, CORO1A, CREBBP, CREBZF, CUL5, DCHS2, DCPS, DDR2, DNAH6, DNAI2, DPF2, DUSP3,
DUT, EHD2, EHMT1, ELAVL4, EMC8, ENPP1, EXOC5, FGA, GHRHR, GINS2, GPX1, HADHB, HCG4B, HEG1, HIRA, HLA-DMA, HLA-DRA, HLF, HLTF, IER3IP1, INTS3, IQGAP1, LBP, LINC01565, MINDY1,
MYRF, NDUFAF5, NGRN, NOP14-AS1, NOTCH1, NPEPL1, OXA1L, PLS1, PLXNA1, PPP1R14B, PTPRO, RECK, REEP4, RETREG2, RGS5, RNF19A, RPA1, RPL18, SKIC2, SLC35F2, SOX11, SPAG7, STK10, TMEM230, WDR26,
ZNF862

Down-regulated or lower (51):
- ADA (adenosine deaminase)
- AKAP9 (A-kinase anchoring protein 9)
- ANXA2P3 (annexin A2 pseudogene 3)
- ARPC3 (actin related protein 2/3 complex subunit 3)
- ASGR1 (asialoglycoprotein receptor 1)
- BBIP1 (BBSome interacting protein 1)
- BLTP2 (bridge-like lipid transfer protein family member 2)
- BZW1 (basic leucine zipper and W2 domains 1)
- CALM1 (calmodulin 1)
- CCNG1 (cyclin G1)
- CDK10 (cyclin dependent kinase 10)
- COL9A3 (collagen type IX alpha 3 chain)
- CORIN (corin, serine peptidase)
- CR2 (complement C3d receptor 2)
- CYP51A1 (cytochrome P450 family 51 subfamily A member 1)
- DDX47 (DEAD-box helicase 47)
- DICER1 (dicer 1, ribonuclease III)
- DMWD (DM1 locus, WD repeat containing)
- EIF3M (eukaryotic translation initiation factor 3 subunit M)
- EXT1 (exostosin glycosyltransferase 1)
- EYA2 (EYA transcriptional coactivator and phosphatase 2)
- FHL1 (four and a half LIM domains 1)
- GNAS (GNAS complex locus)
- HILPDA (hypoxia inducible lipid droplet associated)
- HLA-DRA (major histocompatibility complex, class II, DR alpha)
- HSD17B6 (hydroxysteroid 17-beta dehydrogenase 6)
- ICAM3 (intercellular adhesion molecule 3)
- IFFO1 (intermediate filament family orphan 1)
- KDELR2 (KDEL endoplasmic reticulum protein retention receptor 2)
- KIF18B (kinesin family member 18B)
- MAPRE3 (microtubule associated protein RP/EB family member 3)
- MBNL2 (muscleblind like splicing regulator 2)
- NHLRC2 (NHL repeat containing 2)
- NPR1 (natriuretic peptide receptor 1)
- PAX8 (paired box 8)
- PCM1 (pericentriolar material 1)
- PPP1CA (protein phosphatase 1 catalytic subunit alpha)
- PPP2R3B (protein phosphatase 2 regulatory subunit B''beta)
- PRAMEF11 (PRAME family member 11)
- PSMG1 (proteasome assembly chaperone 1)
- RFX5 (regulatory factor X5)
- SHB (SH2 domain containing adaptor protein B)
- SLC25A46 (solute carrier family 25 member 46)
- SMNDC1 (survival motor neuron domain containing 1)
- SRC (SRC proto-oncogene, non-receptor tyrosine kinase)
- TENT4A (terminal nucleotidyltransferase 4A)
- TUBB6 (tubulin beta 6 class V)
- UBE3C (ubiquitin protein ligase E3C)
- UBR7 (ubiquitin protein ligase E3 component n-recognin 7)
- XPNPEP1 (X-prolyl aminopeptidase 1)
- ZNF492 (zinc finger protein 492)
